LJP007 HA1E 24H-TPCA-1-10
Homo sapiens, Enrichr library LINCS L1000 Chem Pert

Set type: genes differentially expressed after treatment with a drug or compound
Resource: https://clue.io/

Up-regulated or higher (80):
TPD52L1, SPATS2L, NPTX2, SLC25A6, GRWD1, GSTA1, CTH, SNHG32, CXCL13, CITED2, EIF2S2, CDKN2C, KDM5D, HLA-DQA1, ALDH2, CCNE2, RPS4Y1, CDC42EP3, DHRS7, PSAT1, ASNS, DAPK1, HSD17B11, IFRD1, CA2,
NUPR1, DDIT4, EIF4EBP1, CSTA, PDGFA, TXNRD1, STC2, SARS1, RBKS, RPS5, REG1A, SLC7A11, MARS1, G6PD, AARS1, ATP8A1, AVPI1, SHMT2, NPY1R, CEBPG, GOT1, PCK2, PHGDH, NIBAN1, MTHFD2,
RTN3, PAN2, SLC3A2, IGHM, SLC38A1, NQO1, FECH, PYCR1, S100P, EPRS1, YARS1, WARS1, CD55, PEG10, EIF1AY, AKR1C2, ATF4, ACTA2, ALDH3B1, DDX3Y, AMOTL2, AKR1C3, AKR1C1, ACOT7, CHAC1,
SLC16A7, SLC1A5, GARS1, GDF15, SLC7A1

Down-regulated or lower (78):
- BHLHE40 (basic helix-loop-helix family member e40)
- BMP2 (bone morphogenetic protein 2)
- BNIP3 (BCL2 interacting protein 3)
- CCL2 (C-C motif chemokine ligand 2)
- CCL20 (C-C motif chemokine ligand 20)
- CD44 (CD44 molecule (IN blood group))
- CD74 (CD74 molecule)
- CHN1 (chimerin 1)
- CLEC2B (C-type lectin domain family 2 member B)
- COL6A2 (collagen type VI alpha 2 chain)
- CTSB (cathepsin B)
- CXCL8 (C-X-C motif chemokine ligand 8)
- CYTH1 (cytohesin 1)
- DPYSL3 (dihydropyrimidinase like 3)
- EDNRA (endothelin receptor type A)
- EIF4G1 (eukaryotic translation initiation factor 4 gamma 1)
- ELK3 (ETS transcription factor ELK3)
- EPHA3 (EPH receptor A3)
- ESR1 (estrogen receptor 1)
- FAM162A (family with sequence similarity 162 member A)
- FDFT1 (farnesyl-diphosphate farnesyltransferase 1)
- FKBP1A (FKBP prolyl isomerase 1A)
- FNDC3B (fibronectin type III domain containing 3B)
- GBP1 (guanylate binding protein 1)
- HLA-DQA1 (major histocompatibility complex, class II, DQ alpha 1)
- HLA-DQB1 (major histocompatibility complex, class II, DQ beta 1)
- HOMER2 (homer scaffold protein 2)
- HSPB8 (heat shock protein family B (small) member 8)
- ICAM1 (intercellular adhesion molecule 1)
- IDS (iduronate 2-sulfatase)
- IER3 (immediate early response 3)
- IFI16 (interferon gamma inducible protein 16)
- IFIT1 (interferon induced protein with tetratricopeptide repeats 1)
- IL32 (interleukin 32)
- IL6 (interleukin 6)
- ISG15 (ISG15 ubiquitin like modifier)
- KDM3A (lysine demethylase 3A)
- LAMP5 (lysosome associated membrane protein 5)
- LDLR (low density lipoprotein receptor)
- LEF1 (lymphoid enhancer binding factor 1)
- LOC100505650
- LRIG1 (leucine rich repeats and immunoglobulin like domains 1)
- LYPD1 (LY6/PLAUR domain containing 1)
- MAB21L2 (mab-21 like 2)
- MCAM (melanoma cell adhesion molecule)
- MLEC (malectin)
- MSMO1 (methylsterol monooxygenase 1)
- MT1M (metallothionein 1M)
- NFKBIA (NFKB inhibitor alpha)
- P4HA1 (prolyl 4-hydroxylase subunit alpha 1)
- P4HA2 (prolyl 4-hydroxylase subunit alpha 2)
- PECAM1 (platelet and endothelial cell adhesion molecule 1)
- PGM1 (phosphoglucomutase 1)
- PITPNC1 (phosphatidylinositol transfer protein cytoplasmic 1)
- PLAT (plasminogen activator, tissue type)
- PLAU (plasminogen activator, urokinase)
- PLOD2 (procollagen-lysine,2-oxoglutarate 5-dioxygenase 2)
- PMEPA1 (prostate transmembrane protein, androgen induced 1)
- PRKCH (protein kinase C eta)
- QPRT (quinolinate phosphoribosyltransferase)
- RGS5 (regulator of G protein signaling 5)
- SCD (stearoyl-CoA desaturase)
- SEMA3C (semaphorin 3C)
- SFRP1 (secreted frizzled related protein 1)
- SLC26A2 (solute carrier family 26 member 2)
- SLC2A1 (solute carrier family 2 member 1)
- SLC39A8 (solute carrier family 39 member 8)
- SORD (sorbitol dehydrogenase)
- SPAG4 (sperm associated antigen 4)
- SPARCL1 (SPARC like 1)
- SPON1 (spondin 1)
- STAT3 (signal transducer and activator of transcription 3)
- TBX3 (T-box transcription factor 3)
- TNFAIP3 (TNF alpha induced protein 3)
- TNFSF10 (TNF superfamily member 10)
- TRPS1 (transcriptional repressor GATA binding 1)
- WASF3 (WASP family member 3)
- XIST (X inactive specific transcript)
